Fexaramine
Homo sapiens, Enrichr library LINCS L1000 Chem Pert Consensus Sigs

Set type: genes differentially expressed after treatment with a drug or compound
Resource: https://maayanlab.cloud/sigcom-lincs/#/Download

Up-regulated or higher (245):
CTSO, SPRY1, FABP5, HERC6, IGFBP3, MFAP4, UCHL1, SMPD1, IL32, HDHD3, RSAD2, CXCL12, NREP, IPO13, IRF7, BAG2, AOC1, PLSCR3, PDGFD, ADGRL2, SERPINI1, SLC67A1, CTSV, SFRP1, CFB,
PCSK6, OAS1, TSPAN31, SLC26A2, B3GNT2, MICAL2, SLC27A2, CA11, MDK, GYPC, PTGIS, TXNIP, FOSL1, PDZK1IP1, PRPF4, ADD3, C1R, PCK1, GNAQ, COG2, AQP3, CST1, CRABP2, SPINK5, TMSB15A,
IKZF1, TCEAL9, FBLN5, SELENOP, IFI16, PRSS8, OAS2, ABCA2, ABL1, LPAR1, ISG15, IGF2BP3, ERAP2, OASL, MEIS1, HERC5, RBM34, GUK1, LOX, PIP, IFIT3, SLC1A1, CRIP2, OGDHL, GPRC5A,
CYBRD1, RNF167, AK4, IFITM2, TRIB2, CLEC2B, ACTA2, TPSAB1, CST2, CFTR, PCSK1N, ID1, TMEM140, BARD1, PXMP2, BST2, PDLIM2, MFAP2, HSPA2, ELN, LGALS3BP, GGH, TBC1D9B, SIGIRR, SGCB,
TNS1, PDLIM3, IFI44L, QPRT, HOPX, FXYD2, SFTPC, CITED2, P2RX4, GSTA4, SYT1, BEX4, COLEC12, GRIA2, SERPINE2, WT1, ASS1, IFI27, LAMP5, IGF1, DUSP7, ASPN, PTCH1, IFITM1, PLAT,
SLC16A1, COL4A2, SLC3A1, PIGB, FNBP1, FABP1, KANK2, SEMA3B, IFI44, SCNN1A, MRPL17, ACP5, PDE9A, MCOLN1, CRYAB, GPNMB, MRPS18A, ZMAT3, AKAP8L, IFI6, TSPAN1, PSMD10, HOXA10, NCALD, BATF3,
SLCO2A1, TAPBPL, SLC4A4, IGFBP4, NRN1, TXNDC9, LEFTY1, MGLL, ABCA8, GUCY1A1, FBLN2, RNASE1, AGTR1, TCF4, FEZ1, FIS1, PIEZO2, LY6E, RGS4, CYB5A, FKBP5, ANKRD10, SCGB1A1, TRIM22, YIPF5,
IFRD2, FKBP10, KLK6, KRCC1, CLDN3, MACF1, COMP, STK10, AQP1, LDB2, MALL, SLPI, DDX60, PIN1, POSTN, CLIC5, UGP2, S100A2, CLDN4, NMI, CDK8, STOM, SPRY2, CDK4, DLGAP5,
CXCL14, BDH2, NFATC3, LYPLA1, ADO, ZSCAN18, SFTPA2, CEACAM6, PLAAT4, RBP1, TGM2, QDPR, KRT20, SFRP4, GAS1, CDC14B, TMEM106B, IFIT1, CLEC3B, KLF4, PHLDA2, CFI, CASP10, LIMA1, BEX3,
RPIA, RNH1, TLE2, EMP1, DEFB1, HYAL2, MGP, MYH10, ACOT13, DDAH2, CH25H, CEACAM5, SRPX, PSMB8, CLDN7, IGFBP5, TPD52, CLIC2, HACD1, INHBA

Down-regulated or lower (246):
PTPN1, LPL, CPS1, CXCL5, HSPA1A, NAA16, BLNK, SNRNP25, REEP5, STUB1, CRELD2, MSMB, DEFA5, FADS3, MMP9, ORM1, NDRG1, CXCL9, CAST, COL7A1, PHKA1, TOB1, ANKMY2, ARHGAP32, COTL1,
S100A12, NUP50, PDXK, CDC42SE1, FBXO21, SOD2, PRDX3, PLOD2, STAP1, SCML1, ACKR3, LGR5, ASNS, SPIB, PRKCA, CREB3L2, HERPUD1, SARAF, INSIG1, CEBPB, PKIA, MNDA, PPOX, BID, PTPRE,
COL4A6, ODC1, FCGBP, CAMP, TBL1X, DDB1, EPN2, GM2A, RIN2, ATP6V0E2, ATP2B1, NRCAM, CHMP4A, FADS1, CSTA, PSD3, PCP4, KRT81, BAD, BIRC3, SPINK4, TACSTD2, ANKRD49, CX3CR1, MS4A3,
HGF, LTB, ANXA2, NR1H3, POLG2, HHEX, ME1, PSAP, RPS4Y1, TRIM24, CD200, TPD52L1, GZMK, ACD, CLEC5A, MAP4K4, FOXO1, TCIRG1, UCP2, RNASE2, RGS1, RUBCNL, CD163, CLTC, ADGRG6,
AMPD2, MICALL2, POU2AF1, CD19, SQLE, CALR, IL1RN, ST3GAL5, RSRP1, FCN1, CCR7, PFN2, PDIA4, CDK14, HNMT, MLLT11, EFHD2, MTDH, HSPA6, NSDHL, PNN, GSR, ALOX5, ADAM28, CTSH,
CD40, ABCA1, SLC24A3, PRTN3, COBLL1, MTMR4, FAM13A, EZR, CD9, SLC33A1, SPOCK1, ROBO1, FBN2, ARID4B, ARNT2, JAG1, CYBB, PRR11, TCF7L2, ACACA, PLCB1, TRIB3, PDE8B, PAX5, PPP3CA,
LYZ, TNS3, GABRE, ATP9A, BACH2, RADX, S100P, MS4A1, CSF2RB, CLEC4A, CHORDC1, SLC23A2, FCER1G, ACO1, DIO1, PNISR, FKBP1A, SREK1, ITGAV, PPP1R14B, SERPINA1, LRRC8B, FTH1, S100A10, ELANE,
MICALL1, SH3BP4, TAF1D, CLU, CCL20, ITGAM, EFR3A, WASHC4, CXCL13, DHRS2, UBR7, SOD1, SIK1, ALCAM, RPL10, DMXL2, PRKAR2B, SERPINB2, IDI1, TRMT112, GNG11, HMOX1, ARPC4, MCUB, HEBP2,
CHST15, TGFBI, LUC7L3, DYNC2H1, PIK3CB, KYNU, APOB, NSFL1C, CDKN1A, TNFRSF10B, KDM5D, MID1IP1, CSF1R, NCF2, IL10RA, CHAC1, S100A8, TOX3, CLC, CRYBG1, TBC1D9, C5AR1, DDX17, SLC30A1, SOX9,
TBX3, OAT, TMEM97, ZDHHC17, SRC, THAP12, BTK, APBB2, MPO, DOCK4, CKAP4, KRT15, ZBED2, REG1A, C2CD2, ARG2, ADAM9, LRRC49, HSP90B1, CD36, COL11A1
